Organism: Homo sapiens
Source: Enrichr library LINCS L1000 Chem Pert
Set type: genes differentially expressed after treatment with a drug or compound
Resource: https://clue.io/

Up-regulated or higher (103):
- ABCC3 (ATP binding cassette subfamily C member 3)
- CHI3L2 (chitinase 3 like 2)
- CD24 (CD24 molecule)
- TUFT1 (tuftelin 1)
- CXCL8 (C-X-C motif chemokine ligand 8)
- H2BC10 (H2B clustered histone 10)
- ANXA1 (annexin A1)
- CYP1B1 (cytochrome P450 family 1 subfamily B member 1)
- ADM (adrenomedullin)
- TSC22D3 (TSC22 domain family member 3)
- EFNA1 (ephrin A1)
- GAL (galanin and GMAP prepropeptide)
- LIF (LIF interleukin 6 family cytokine)
- RGS2 (regulator of G protein signaling 2)
- H1-2 (H1.2 linker histone, cluster member)
- ZFP36 (ZFP36 zinc finger CCCH-type)
- TAGLN (transgelin)
- HMOX1 (heme oxygenase 1)
- JUN (Jun proto-oncogene, AP-1 transcription factor subunit)
- H3C10 (H3 clustered histone 10)
- CREB1 (cAMP responsive element binding protein 1)
- H2BC8 (H2B clustered histone 8)
- DUSP2 (dual specificity phosphatase 2)
- HES1 (hes family bHLH transcription factor 1)
- DUSP1 (dual specificity phosphatase 1)
- ZFP36L1 (ZFP36 like 1 zinc finger CCCH-type)
- GADD45B (growth arrest and DNA damage inducible beta)
- LTF (lactotransferrin)
- CCNL1 (cyclin L1)
- MAFF (MAF bZIP transcription factor F)
- ID2 (inhibitor of DNA binding 2)
- KLF9 (KLF transcription factor 9)
- GADD45A (growth arrest and DNA damage inducible alpha)
- TGFBI (transforming growth factor beta induced)
- ID1 (inhibitor of DNA binding 1)
- DDIT3 (DNA damage inducible transcript 3)
- CGA (glycoprotein hormones, alpha polypeptide)
- PLEC (plectin)
- ID3 (inhibitor of DNA binding 3)
- TAGLN2 (transgelin 2)
- SQSTM1 (sequestosome 1)
- CENPE (centromere protein E)
- EGR3 (early growth response 3)
- BHLHE40 (basic helix-loop-helix family member e40)
- PMAIP1 (phorbol-12-myristate-13-acetate-induced protein 1)
- HMGCS2 (3-hydroxy-3-methylglutaryl-CoA synthase 2)
- RHOB (ras homolog family member B)
- FOSB (FosB proto-oncogene, AP-1 transcription factor subunit)
- FOS (Fos proto-oncogene, AP-1 transcription factor subunit)
- LPL (lipoprotein lipase)
- H2BC12 (H2B clustered histone 12)
- PPP1R15A (protein phosphatase 1 regulatory subunit 15A)
- FZD7 (frizzled class receptor 7)
- H2AC6 (H2A clustered histone 6)
- NR4A2 (nuclear receptor subfamily 4 group A member 2)
- BTG2 (BTG anti-proliferation factor 2)
- CCN1 (cellular communication network factor 1)
- IER3 (immediate early response 3)
- H2BC7 (H2B clustered histone 7)
- H2BC6 (H2B clustered histone 6)
- EGR2 (early growth response 2)
- H2BC9 (H2B clustered histone 9)
- TCN1 (transcobalamin 1)
- EGR1 (early growth response 1)
- SIK1 (salt inducible kinase 1)
- H2BC5 (H2B clustered histone 5)
- NFKBIA (NFKB inhibitor alpha)
- FN1 (fibronectin 1)
- NFIL3 (nuclear factor, interleukin 3 regulated)
- KLF6 (KLF transcription factor 6)
- SLPI (secretory leukocyte peptidase inhibitor)
- S100P (S100 calcium binding protein P)
- MCL1 (MCL1 apoptosis regulator, BCL2 family member)
- IER2 (immediate early response 2)
- NR4A1 (nuclear receptor subfamily 4 group A member 1)
- KLF2 (KLF transcription factor 2)
- TIPARP (TCDD inducible poly(ADP-ribose) polymerase)
- HMGCS1 (3-hydroxy-3-methylglutaryl-CoA synthase 1)
- IER5 (immediate early response 5)
- WEE1 (WEE1 G2 checkpoint kinase)
- H2BC12L (H2B clustered histone 12 like)
- CYTL1 (cytokine like 1)
- JUNB (JunB proto-oncogene, AP-1 transcription factor subunit)
- SOX4 (SRY-box transcription factor 4)
- GPX3 (glutathione peroxidase 3)
- CYTH1 (cytohesin 1)
- SOX9 (SRY-box transcription factor 9)
- SLC2A3 (solute carrier family 2 member 3)
- PTGS2 (prostaglandin-endoperoxide synthase 2)
- H2BC21 (H2B clustered histone 21)
- CEBPD (CCAAT enhancer binding protein delta)
- KHDC4 (KH domain containing 4, pre-mRNA splicing factor)
- NRIP1 (nuclear receptor interacting protein 1)
- INSIG1 (insulin induced gene 1)
- BAMBI (BMP and activin membrane bound inhibitor)
- HSPA6 (heat shock protein family A (Hsp70) member 6)
- JUND (JunD proto-oncogene, AP-1 transcription factor subunit)
- C7 (complement C7)
- TENT5A (terminal nucleotidyltransferase 5A)
- SERPINA3 (serpin family A member 3)
- NEAT1 (nuclear paraspeckle assembly transcript 1)
- KLF10 (KLF transcription factor 10)
- ATF3 (activating transcription factor 3)

Down-regulated or lower (44):
- GNPTAB (N-acetylglucosamine-1-phosphate transferase subunits alpha and beta)
- TMX4 (thioredoxin related transmembrane protein 4)
- NREP (neuronal regeneration related protein)
- SLC7A1 (solute carrier family 7 member 1)
- RAB4A (RAB4A, member RAS oncogene family)
- ETV1 (ETS variant transcription factor 1)
- HLA-DQA1 (major histocompatibility complex, class II, DQ alpha 1)
- KCNS3 (potassium voltage-gated channel modifier subfamily S member 3)
- BCHE (butyrylcholinesterase)
- SNX10 (sorting nexin 10)
- HSPA2 (heat shock protein family A (Hsp70) member 2)
- CEACAM5 (CEA cell adhesion molecule 5)
- MYO1D (myosin ID)
- ALOX5AP (arachidonate 5-lipoxygenase activating protein)
- SLC1A4 (solute carrier family 1 member 4)
- SERINC5 (serine incorporator 5)
- FKBP11 (FKBP prolyl isomerase 11)
- EIF1AY (eukaryotic translation initiation factor 1A Y-linked)
- RNF144A (ring finger protein 144A)
- EMP2 (epithelial membrane protein 2)
- PPM1H (protein phosphatase, Mg2+/Mn2+ dependent 1H)
- ENDOD1 (endonuclease domain containing 1)
- RHOQ (ras homolog family member Q)
- SEL1L3 (SEL1L family member 3)
- MYC (MYC proto-oncogene, bHLH transcription factor)
- OSBPL8 (oxysterol binding protein like 8)
- RPS4Y1 (ribosomal protein S4 Y-linked 1)
- SERPINE2 (serpin family E member 2)
- CBR3 (carbonyl reductase 3)
- HOXA10 (homeobox A10)
- MAP3K5 (mitogen-activated protein kinase kinase kinase 5)
- WT1 (WT1 transcription factor)
- ST6GAL1 (ST6 beta-galactoside alpha-2,6-sialyltransferase 1)
- NETO2 (neuropilin and tolloid like 2)
- GALNT12 (polypeptide N-acetylgalactosaminyltransferase 12)
- ENO2 (enolase 2)
- HMGA2 (high mobility group AT-hook 2)
- TSPYL5 (TSPY like 5)
- STEAP1 (STEAP family member 1)
- TRIB2 (tribbles pseudokinase 2)
- ADIRF (adipogenesis regulatory factor)
- CD58 (CD58 molecule)
- MAGEH1 (MAGE family member H1)
- ATP1B3 (ATPase Na+/K+ transporting subunit beta 3)

Set: LJP006 MCF10A 3H-QL-XII-47-10
